Organism: Homo sapiens
Source: Enrichr library Drug Perturbations from GEO 2014 (part 1 of 2)
Set type: genes differentially expressed after treatment with a drug or compound
Resource: http://www.ncbi.nlm.nih.gov/geo/

Up-regulated or higher (4070):
207730_X_AT, 207751_AT, 207779_AT, 207882_AT, 208154_AT, 208162_S_AT, 208207_AT, 208246_X_AT, 208360_S_AT, 210230_AT, 210699_AT, 210920_X_AT, 214416_AT, 215137_AT, 216505_X_AT, 216532_X_AT, 216553_X_AT, 216565_X_AT, 216568_X_AT, 216583_X_AT, 216819_AT, 216822_X_AT, 216826_AT, 216830_AT, 216943_AT,
217203_AT, 217322_X_AT, 217400_AT, 217406_AT, 217586_X_AT, 217643_X_AT, 217662_X_AT, 217671_AT, 217693_X_AT, 217715_X_AT, 219776_S_AT, 220494_S_AT, 220612_AT, 220702_AT, 220715_AT, 220767_AT, 220820_AT, 220879_AT, 220899_AT, 220900_AT, 220902_AT, 221043_AT, 221202_AT, 221405_AT, 221419_S_AT,
221929_AT, 221963_X_AT, 222288_AT, 222339_X_AT, A1CF, AA243143, AA554945, AA724134, AA861608, AAGAB, AAK1, AAMP, AARS1, AARSD1, AASDHPPT, AATF, AB037854, AB051447, ABCA1, ABCA12, ABCD3, ABCE1, ABCF1, ABCF2, ABHD18,
ABI2, ABT1, ACACA, ACACB, ACAT2, ACBD3, ACD, ACHE, ACIN1, ACLY, ACOT7, ACOT9, ACSL3, ACSL4, ACSM3, ACTA1, ACTA2, ACTB, ACTG1, ACTL6A, ACTN4, ACTR1A, ACTR2, ACTR3B, ACTR6,
ACTR8, ACVR1, ACVR1B, ACVR2B, ADAM10, ADAM17, ADAM19, ADAM20, ADAM30, ADAM9, ADAMDEC1, ADAMTS3, ADAT1, ADCY2, ADCY3, ADCY9, ADCYAP1, ADD3, ADGRE2, ADGRE5, ADGRF5, ADGRL1, ADGRL2, ADGRV1, ADH6,
ADIPOR2, ADK, ADO, ADORA1, ADPGK, ADRB2, ADRM1, ADSS2, ADTRP, AEN, AF010144, AF035317, AF041811, AF070575, AF127481, AF130051, AF130102, AF174394, AF198444, AF209975, AF222691, AFF1, AFG2B, AFM, AFP,
AGA, AGAP1, AGAP2, AGAP4, AGAP5, AGFG2, AGK, AGPS, AGTPBP1, AGTR1, AGTR2, AGXT, AHCTF1, AHCY, AHCYL1, AHI1, AHR, AHSA1, AI267546, AI653960, AI742901, AI744451, AIFM1, AIM2, AIMP1,
AIMP2, AIP, AIRE, AK021495, AK021609, AK021633, AK021930, AK022006, AK022065, AK022170, AK022254, AK022363, AK023816, AK024135, AK024860, AK024879, AK024909, AK024937, AK024949, AK025038, AK025077, AK025194, AK025759, AK026273, AK026694,
AK026820, AK2, AK4, AKAP11, AKAP12, AKAP13, AKAP17A, AKAP4, AKIP1, AKIRIN1, AKR1B1, AKT1, AL049252, AL049263, AL049285, AL049337, AL049390, AL049987, AL079294, AL080112, AL080180, AL080190, AL109716, AL110206, AL117451,
AL137325, AL137428, AL137606, ALDH1A2, ALDH1B1, ALDH3A1, ALDH9A1, ALDOA, ALDOB, ALDOC, ALG13, ALG3, ALG5, ALG8, ALLC, ALMS1, ALOX5AP, ALPP, AMACR, AMD1, AMELX, AMFR, AMH, AMIGO2, AMOT,
AMPD2, AMPD3, ANAPC1, ANAPC10, ANAPC15, ANAPC5, ANGPT1, ANGPTL3, ANK2, ANK3, ANKHD1, ANKLE2, ANKMY1, ANKRD28, ANKRD34C, ANKRD40, ANKRD55, ANKZF1, ANP32A, ANP32E, ANTKMT, ANTXR1, ANXA1, ANXA3, ANXA7,
AOPEP, AP1AR, AP1G1, AP1S1, AP3B1, AP3M2, AP3S2, AP5M1, APBA1, APBA2, APBA3, APBB2, APCS, APEH, API5, APIP, APLNR, APMAP, APOBEC3B, APOL1, APOO, APRT, APTX, AQP3, AQR,
ARAP2, ARAP3, ARCN1, AREG, ARF3, ARF6, ARFGAP1, ARFGAP2, ARFGEF2, ARFRP1, ARG1, ARG2, ARHGAP17, ARHGAP22, ARHGAP25, ARHGAP26, ARHGAP29, ARHGAP35, ARHGAP4, ARHGAP6, ARHGDIA, ARHGDIB, ARHGEF12, ARHGEF3, ARHGEF4,
ARHGEF6, ARHGEF7, ARID1A, ARID4A, ARID4B, ARID5B, ARIH1, ARIH2, ARL1, ARL15, ARL3, ARL4A, ARL6IP1, ARMC8, ARMCX5, ARPC1B, ARPC2, ARPC4, ARPC5, ARPC5L, ARPP19, ARRB1, ART1, ASAP2, ASAP3,
ASB1, ASB13, ASCC1, ASCC3, ASCL1, ASL, ASMTL, ASNS, ASPA, ASPH, ASPM, ASTN1, ASXL1, ASXL2, ATAD3A, ATF2, ATF3, ATF4, ATF6, ATG101, ATG12, ATG3, ATG5, ATIC, ATOH1,
ATP10B, ATP13A1, ATP1A1, ATP1A3, ATP1B1, ATP2A2, ATP2A3, ATP2B1, ATP2C1, ATP4A, ATP5F1B, ATP5F1D, ATP5MC1, ATP5MC3, ATP5ME, ATP6V0A2, ATP6V0B, ATP6V1B1, ATP6V1C1, ATP6V1G1, ATP6V1G2, ATP8A2, ATP8B2, ATR, ATXN2,
AU144324, AU145365, AU145394, AU147528, AU147698, AU147889, AU148161, AU148611, AUH, AUNIP, AUP1, AURKA, AURKAIP1, AURKB, AV700891, AV718487, AV720803, AV761453, AVEN, AVPR1A, AW503390, AW576871, AW814026, AW968210, AW969655,
AZGP1P1, B3GALT1, B3GAT3, B3GNT2, B4GALT1, B9D1, BABAM2, BACE1, BACH2, BAG1, BAG2, BAG4, BAG5, BAIAP2, BAIAP2L2, BAK1, BAMBI, BARD1, BASP1, BATF, BATF3, BAX, BAZ2A, BBIP1, BBS7,
BBX, BCAP31, BCAS2, BCAT1, BCAT2, BCCIP, BCKDHA, BCKDK, BCL10, BCL2, BCL2L1, BCL3, BCL6, BCL7C, BCLAF1, BDH1, BDH2, BEAN1, BECN1, BEGAIN, BET1, BEX1, BEX3, BEX4, BF112006,
BFSP1, BG025063, BG399778, BHLHE40, BICC1, BICD2, BID, BIN2, BIN3, BIN3-IT1, BIRC5, BLK, BLMH, BLTP2, BLTP3B, BMP2K, BMP8A, BMS1, BNC2, BNIP1, BNIP2, BOLA2B, BOP1, BORA, BPNT2,
BRCC3, BRD3, BRD7, BRD9, BRF1, BRIX1, BRMS1, BRPF1, BRWD1, BST2, BTBD1, BTBD3, BTG3, BTN2A1, BTN2A2, BTRC, BUB1, BUB1B, BUB3, BUD23, BUD31, BYSL, BZW1, BZW2, C11orf24,
C11ORF48, C11orf58, C14ORF56, C19orf53, C1orf216, C1QBP, C21orf91, C2CD2L, C2orf42, C3AR1, C3orf52, C5orf22, C6orf120, C6orf47, C8orf33, C8orf44, C9orf78, CA10, CA14, CA4, CA9, CAAP1, CAB39, CACNA1I, CACTIN,
CACYBP, CAD, CADM1, CADM4, CALB1, CALHM2, CALM1, CALM2, CALR, CALU, CAMK2G, CAMSAP1, CAMSAP2, CAMTA2, CAND1, CANT1, CAP1, CAPG, CAPN15, CAPZA1, CAPZB, CARD10, CARD9, CARM1, CARMIL1,
CARS1, CASK, CASKIN2, CASP10, CASP2, CASP9, CASS4, CAVIN1, CAVIN2, CBFB, CBL, CBLL1, CBR1, CBR4, CBS, CBX1, CBX4, CBX5, CBX6, CCDC47, CCDC51, CCDC57, CCDC59, CCDC85B, CCDC86,
CCDC88A, CCDC91, CCIN, CCL24, CCL5, CCNA2, CCNB1, CCNB1IP1, CCNB2, CCNC, CCND1, CCND2, CCNF, CCNG2, CCNH, CCNT1, CCNT2, CCPG1, CCR1, CCR6, CCR9, CCSER2, CCT3, CCT4, CCT5,
CCT6A, CCT7, CCT8, CCZ1B, CD151, CD24, CD244, CD247, CD2AP, CD2BP2, CD320, CD33, CD3D, CD40, CD44, CD47, CD52, CD53, CD55, CD69, CD72, CD84, CD99, CDC123, CDC14A,
CDC14B, CDC20, CDC25A, CDC25B, CDC25C, CDC37, CDC37L1, CDC42, CDC42BPA, CDC42BPB, CDC42EP4, CDC42SE1, CDC45, CDC6, CDCA3, CDCA4, CDCA8, CDCP1, CDH15, CDH22, CDH6, CDH7, CDHR5, CDK1, CDK10,
CDK12, CDK18, CDK19, CDK2, CDK2AP1, CDK5RAP1, CDKN2A, CDKN3, CDR2, CDV3, CEACAM21, CEACAM6, CEACAM7, CEBPB, CEBPD, CEBPG, CEBPZ, CELF1, CELF2, CELSR3, CENPA, CENPC, CENPE, CENPF, CENPI,
CENPN, CENPS, CENPU, CEP170, CEP170B, CEP43, CEP55, CEP70, CEP72, CEP76, CEP83, CEP85, CERK, CERS6, CETN2, CETN3, CFAP20, CFAP298, CFAP410, CFAP69, CFAP74, CFH, CFHR1, CFHR2, CFL1,
CFLAR, CHAC1, CHCHD2, CHD1, CHD4, CHD7, CHERP, CHI3L1, CHIT1, CHL1, CHML, CHMP5, CHORDC1, CHP2, CHPF2, CHRM3, CHRM4, CHRNA2, CHRNA5, CHTOP, CHUK, CIAO1, CIAO2B, CIAPIN1, CIB1,
CILK1, CIRBP, CISD1, CISH, CKAP5, CKB, CKLF, CKMT1A, CKS1B, CKS2, CLASP2, CLASRP, CLC, CLCC1, CLCN4, CLDN9, CLDND1, CLEC11A, CLEC2B, CLEC4M, CLIC1, CLINT1, CLNS1A, CLP1, CLPB,
CLPP, CLPX, CLSTN1, CLUH, CMAHP, CMC2, CMPK1, CMTM6, CNBP, CNDP2, CNGA1, CNGA3, CNIH1, CNIH4, CNN2, CNOT3, CNOT7, CNOT9, CNPY2, CNTNAP1, CNTRL, COA1, COA3, COA4, COA7,
COASY, COCH, COG2, COG8, COL1A2, COL2A1, COL4A3, COL6A1, COL9A1, COLGALT2, COMMD4, COMP, COMT, COPS2, COPS3, COPS5, COPS7B, COPS8, COQ10B, COQ3, COQ4, CORO1A, COTL1, COX16, COX20,
COX7A2, COX8A, CPA3, CPD, CPNE3, CPSF4, CPT1A, CREB3, CREB3L1, CREBZF, CRELD2, CREM, CRIM1, CRIPT, CRLF3, CRP, CRTAM, CRY1, CRYBA4, CRYBB2P1, CRYBG3, CRYZ, CSE1L, CSK, CSNK1E,
CSNK1G2, CSNK1G3, CSNK2A1, CSNK2B, CSPP1, CSRNP3, CSRP2, CST3, CSTA, CSTF2, CTAG1A, CTBP1, CTBP2, CTBS, CTDP1, CTH, CTNNA1, CTNNAL1, CTNNB1, CTNNBL1, CTPS1, CTRC, CTSC, CTSH, CTSW,
CTTN, CUEDC2, CUL1, CUL2, CUL3, CUTC, CUZD1, CXCL1, CXCL2, CXCL3, CXCL6, CXCL8, CYB561, CYB5B, CYB5R4, CYC1, CYCS, CYFIP2, CYLD, CYP19A1, CYP26A1, CYP26B1, CYP27B1, CYP2C9, CYP2U1,
CYP3A4, CYP51A1, CYREN, CYRIB, CYTL1, DAB2, DAD1, DAGLA, DAPK1, DAPK3, DARS1, DARS2, DAXX, DAZ4, DAZAP1, DAZL, DBF4, DBF4B, DBI, DBN1, DCAF15, DCAF17, DCAF7, DCAF8, DCHS2,
DCK, DCLK1, DCN, DCP2, DCPH1, DCPS, DCT, DCTD, DCTN5, DCTPP1, DCX, DDA1, DDIT3, DDIT4, DDT, DDX10, DDX11, DDX18, DDX19A, DDX21, DDX23, DDX24, DDX27, DDX28, DDX31,
DDX39A, DDX39B, DDX3X, DDX41, DDX42, DDX46, DDX47, DDX5, DDX50, DDX52, DDX54, DDX56, DEF6, DEF8, DEGS1, DEK, DELE1, DENND5A, DENR, DEPDC1, DERL1, DERL2, DESI2, DFFA, DGKA,
DGKD, DGKZ, DGUOK, DHCR24, DHCR7, DHODH, DHPS, DHRS2, DHRS7B, DHX15, DHX16, DHX30, DHX32, DHX8, DHX9, DIABLO, DIAPH1, DICER1, DIMT1, DIO2, DIRAS2, DKC1, DLAT, DLC1, DLD,
DLEC1, DLEU2, DLEU2L, DLG4, DLGAP5, DLK1, DLL3, DMD, DMTF1, DNAAF2, DNAAF5, DNAJA1, DNAJA2, DNAJA3, DNAJB14, DNAJB6, DNAJB9, DNAJC1, DNAJC10, DNAJC12, DNAJC16, DNAJC17, DNAJC2, DNAJC24, DNAJC4,
DNAJC6, DNAJC7, DNASE1L2, DNM1L, DNMT1, DNMT3B, DNPEP, DNTTIP2, DOCK2, DOCK5, DOCK9, DOHH, DOP1B, DPAGT1, DPH2, DPH5, DPM1, DPP8, DPY19L1, DPYSL3, DR1, DROSHA, DSC3, DSCC1, DSG2,
DSG3, DST, DTX2P1-UPK3BP1-PMS2P11, DTX3, DTYMK, DUSP11, DUSP12, DUSP14, DUSP5, DUSP9, DUT, DXO, DYNC2I1, DYNLL1, DYNLT1, DYRK2, E2F3, E2F5, E2F6, E2F8, E4F1, EAPP, EBAG9, EBI3, EBNA1BP2,
EBP, ECD, ECHDC1, ECHS1, ECM1, ECM2, ECPAS, ECT2, EDC4, EDEM1, EDEM3, EDF1, EDN3, EEA1, EED, EEF1A1, EEF2KMT, EFCC1, EFEMP1, EFHC1, EFHD1, EFHD2, EFNB1, EFNB3, EGFL6,
EGFL7, EGFR, EGLN1, EGLN3, EGR1, EGR3, EHD2, EHD4, EIF1, EIF1AX, EIF2AK3, EIF2B1, EIF2B2, EIF2B3, EIF2B5, EIF2S1, EIF2S2, EIF3A, EIF3B, EIF3CL, EIF3G, EIF3I, EIF3J, EIF3K, EIF3M,
EIF4A1, EIF4A3, EIF4E, EIF4E2, EIF4EBP1, EIF4G1, EIF4G2, EIF4G3, EIF4H, EIF5A, EIF5B, EIF6, ELAC2, ELANE, ELAVL1, ELAVL2, ELF1, ELF5, ELK1, ELK3, ELL, ELOA, ELOC, ELOVL5, ELOVL6,
ELP5, EMC1, EMC2, EMC6, EMC7, EMC8, EMC9, EMG1, EML3, EML4, EMP3, EMSY, ENAH, ENC1, ENO1, ENO2, ENOPH1, ENOSF1, ENTPD4, ENTPD5, ENTPD7, ENTR1, ENTREP3, ENY2, EOLA1,
EOLA2, EPAS1, EPB41L2, EPB41L4A-DT, EPHA2, EPPIN, EPRS1, EPS15, EPS15L1, EPS8L1, ERAL1, ERCC2, ERCC4, ERCC6L, ERF, ERG28, ERH, ERI3, ERLIN1, ERLIN2, ERO1A, ESF1, ESPL1, ESR1, ESYT1,
ETF1, ETNK1, ETS2, ETV1, ETV2, ETV4, ETV5, EVA1B, EVL, EWSR1, EXOC6B, EXOG, EXOSC2, EXOSC4, EXOSC5, EXOSC7, EXOSC8, EXOSC9, EYA1, EYA2, EYA3, EZH2, EZR, F12, F2RL1,
F2RL3, F8, F9, FAAP100, FABP3, FABP5, FADD, FADS1, FAF1, FAH, FAHD2A, FAIM2, FAM120A, FAM124B, FAM13A, FAM13B, FAM162A, FAM168B, FAM169A, FAM171A1, FAM216A, FAM32A, FAM3C, FAM86B1, FAR2,
FARS2, FARSA, FASLG, FASN, FASTKD2, FASTKD3, FASTKD4, FASTKD5, FBL, FBXL12, FBXL14, FBXL15, FBXL18, FBXL6, FBXO22, FBXO38, FBXO4, FBXO41, FBXW12, FCGBP, FCGR1BP, FCGR2A, FCGR2B, FCGR2C, FCGR3B,
FCHO1, FCRL2, FDFT1, FDPS, FDX1, FDXR, FEM1C, FEN1, FES, FETUB, FGF13, FGF16, FGF2, FGFR1, FGFR2, FGFR4, FH, FHL1, FHL3, FHOD1, FIRRM, FJX1, FKBP11, FKBP14, FKBP1A,
FKBP2, FKBP4, FKBP5, FLAD1, FLJ11292, FLNA, FLNB, FLOT1, FLRT2, FLT1, FMNL1, FMO2, FMO4, FN1, FNBP1, FNDC3A, FNDC3B, FNTA, FOS, FOSB, FOSL1, FOSL2, FOXA2, FOXB1, FOXG1,
FOXI1, FOXJ3, FOXK2, FOXL2, FRMD4B, FTSJ1, FTSJ3, FUBP1, FUS, FUT1, FUT3, FUT4, FUT8, FXR2, FYB1, FZD3, FZD7, FZR1, G3BP1, G3BP2, G6PC3, G6PD, GAB2, GABBR2, GABPA,
GABPB1, GABRB1, GABRB3, GABRE, GAD1, GADD45A, GADD45B, GAGE1, GAGE12D, GAGE12F, GAGE8, GAK, GAL, GALE, GALK2, GALNT1, GALNT7, GAPDH, GAR1, GARS1, GART, GAS2, GAS7, GATA2, GATAD2A,
GBE1, GCA, GCC2, GCDH, GCFC2, GCH1, GCLM, GCM1, GCN1, GCSHP5, GDF15, GEMIN2, GEMIN4, GEMIN6, GFOD1, GFOD2, GFPT1, GFRA1, GFUS, GGA1, GGCT, GGCX, GGH, GGPS1, GHITM,
GHRH, GIMAP6, GINS1, GINS3, GINS4, GJC2, GK, GK3, GLA, GLIPR1, GLO1, GLOD4, GLP2R, GLRA1, GLRB, GLRX2, GLRX3, GLS, GLUD1, GLUD2, GLUL, GLYAT, GMCL1, GMFB, GMFG,
GMIP, GMNN, GMPPA, GNA12, GNAI3, GNAS, GNB1, GNB1L, GNB5, GNE, GNG12, GNG13, GNL1, GNL2, GNL3, GNL3L, GOLGA3, GOLPH3, GOLT1B, GORASP2, GOSR2, GOT1, GOT2, GP6, GPD2,
GPHRB, GPI, GPLD1, GPM6B, GPN1, GPN2, GPN3, GPR107, GPR135, GPR183, GPR35, GPR37, GPR63, GPR78, GPSM2, GPSM3, GRAMD4, GRAP2, GRB10, GRB2, GREB1, GRIA3, GRIK2, GRIK5, GRIN1,
GRIN2D, GRK2, GRK3, GRK6, GRPEL1, GRSF1, GRWD1, GSDME, GSK3B, GSPT1, GSPT2, GSR, GSS, GSTO1, GTF2A1, GTF2A2, GTF2E1, GTF2E2, GTF2H1, GTF2H2B, GTF2H2C_2, GTF2H4, GTF2H5, GTF3A, GTF3C1,
GTF3C4, GTPBP1, GTPBP3, GTPBP4, GTPBP6, GTSE1, GUCY1A1, GUCY1A2, GUF1, GUSBP15, GZMK, H1-0, H1-2, H2AX, H2AZ1, H2AZ2, H2BC12L, H3-3B, H3C3, H3C6, H4C3, HABP4, HACD2, HACL2, HADHA,
HARS1, HARS2, HAT1, HAUS6, HAUS7, HAX1, HBEGF, HBS1L, HCCS, HCFC1, HCG26, HDAC2, HDAC4, HDAC7, HDDC2, HDGFL3, HDHD5, HEATR1, HEMK1, HEPH, HERPUD1, HES1, HEY1, HFE, HGH1,
HIBCH, HIF3A, HIGD1A, HILPDA, HIP1, HIP1R, HIPK1, HIVEP2, HJURP, HK2, HLA-B, HLA-C, HLA-DRA, HLA-DRB1, HLA-DRB4, HLA-E, HLA-F, HLA-G, HMBOX1, HMG20B, HMGA2, HMGB1, HMGB2, HMGB3, HMGB3P1,
HMGCR, HMGCS1, HMGN3, HMGN4, HMGN5, HMMR, HMOX2, HNF1A, HNF4A, HNRNPA0, HNRNPA2B1, HNRNPA3, HNRNPAB, HNRNPC, HNRNPD, HNRNPDL, HNRNPH1, HNRNPH2, HNRNPH3, HNRNPK, HNRNPL, HNRNPM, HNRNPR, HNRNPU, HNRNPUL1,
HNRNPUL2, HOMER1, HOMER3, HOXA10, HOXA11, HOXB13, HOXB2, HOXC13, HOXD13, HPCAL1, HPS5, HR44, HRC, HRG, HS3ST1, HS3ST3A1, HSBP1, HSD17B1, HSD17B10, HSD17B12, HSD17B7, HSP90AA1, HSP90AB1, HSP90B1, HSPA13,
HSPA14, HSPA1B, HSPA4, HSPA4L, HSPA5, HSPA6, HSPA8, HSPA9, HSPBP1, HSPD1, HSPE1, HSPH1, HTATSF1, HYDIN, HYOU1, HYPK, IARS1, IARS2, IBTK, ICAM1, ICE1, ICMT, ID1, ID3, IDE,
IDH1, IDH3A, IDH3B, IDI1, IDI2-AS1, IDS, IER2, IER3, IER3IP1, IER5, IFITM1, IFITM2, IFITM3, IFNA17, IFNAR2, IFNG, IFNGR1, IFRD1, IFT122, IFT25, IFT38, IFT56, IFT57, IFT88, IGF1,
IGF1R, IGFBP4, IGFBP5, IGFBP6, IGH, IGHD, IGHV4-31, IGKV3-20, IGLV1-40, IGSF9B, IKBKB, IKBKG, IL10, IL10RA, IL13RA1, IL16, IL18RAP, IL1A, IL1RAP, IL1RAPL2, IL1RN, IL23A, IL2RG, IL33R, IL36A,
IL4R, IL6, IL6R, IL6ST, ILF2, ILF3, ILKAP, IMP4, IMPA1, IMPDH1, IMPG1, INAVA, INCENP, ING1, ING3, INHBC, INHBE, INO80D, INPP1, INPP5A, INS-IGF2, INSIG1, INSIG2, INTS1, INTS13,
INTS15, INTS9, INVS, IPO4, IPO5, IPO7, IPO8, IPO9, IPPK, IQCB1, IQGAP1, IRAK1, IRF3, IRF4, IRGQ, IRX5, ISCU, ISG20L2, ISOC2, ITCH, ITGA2B, ITGA5, ITGA7, ITGA8, ITGA9,
ITGAE, ITGAM, ITGB1, ITM2A, ITPA, ITPK1, ITPR1, ITPR3, ITPRID2, IVD, IVNS1ABP, JAG2, JAK1, JAK3, JCHAIN, JHY, JMJD4, JMJD6, JPT1, JPT2, JTB, JUN, JUNB, JUND, KARS1,
KAT2A, KATNB1, KAZN, KBTBD11, KBTBD2, KCNA3, KCNA5, KCNE1, KCNH6, KCNJ1, KCNJ10, KCNJ5, KCNK1, KCNK5, KCTD15, KCTD20, KCTD3, KCTD5, KCTD9, KDELR2, KDM4B, KDM4C, KDM5B, KDM5C, KDM6B,
KDSR, KERA, KHDRBS2, KHNYN, KHSRP, KIAA0087, KIAA0485, KIAA0930, KIAA1654, KIAA1659, KIF11, KIF13A, KIF13B, KIF14, KIF18A, KIF18B, KIF1C, KIF20A, KIF21B, KIF22, KIF23, KIF2A, KIF2C, KIF3A, KIF4A,
KIF5B, KIF5C, KIFC1, KIFC3, KIN, KIR2DL1, KIR2DL2, KITLG, KLC1, KLC2, KLF12, KLF4, KLF6, KLF8, KLF9, KLHDC10, KLHDC4, KLHL36, KLHL7, KLK2, KLK6, KLRC3, KMT2A, KPNA1, KPNA2,
KPNA4, KPNB1, KREMEN2, KRR1, KRT10, KRT16, KRT18, KRT5, KRT7, KRT76, KRT8, KTN1, KYAT3, LAG3, LAIR1, LAMA2, LAMB4, LAMC2, LAMP5, LAMTOR2, LAP3, LAPTM4A, LAPTM4B, LAPTM5, LARGE1,
LARP4, LARP4B, LARP7, LARS1, LARS2, LAS1L, LBR, LCK, LCMT2, LCP1, LCP2, LDAH, LDHA, LDHB, LDHC, LDLR, LEF1, LEPR, LEPROTL1, LETM1, LGALS1, LGALS8, LHFPL2, LHFPL6, LHX6,
LIFR, LIG3, LILRA1, LIMA1, LIMK1, LIMS1, LINC00588, LINC00963, LIPG, LITAF, LMAN1, LMBR1L, LMNB1, LMNB2, LMO4, LOC100131825, LOC100271836, LOC100287515, LOC100287927, LOC100288142, LOC100290036, LOC100506935, LOC100507328, LOC100507620, LOC100510451,
LOC150776, LOC283683, LOC595101, LOC642846, LOC652493, LOC727751, LOC728026, LOC729020, LOC729164, LONP1, LPCAT4, LPIN1, LPL, LRFN4, LRIF1, LRP12, LRP2, LRP5, LRP8, LRPPRC, LRRC40, LRRC41, LRRC47, LRRC59, LRRC61,
LRRC8B, LRRC8D, LRRFIP1, LRRN2, LRRN3, LRRTM2, LRRTM4, LSAMP, LSG1, LSM12, LSM3, LSM4, LSM5, LSM6, LSM7, LSR, LTN1, LUZP1, LY6E, LYN, LYPLA1, LYRM4, LYZ, LZTFL1, LZTR1,
MACF1, MACROH2A1, MAD2L1, MAD2L1BP, MAFB, MAFF, MAGEA1, MAGEA2B, MAGEA3, MAGEA6, MAGEB1, MAGEB2, MAGEF1, MAGI2, MAGOH, MAGOHB, MAIP1, MAK16, MANF, MAP1B, MAP1LC3B, MAP1S, MAP2K1, MAP2K6, MAP3K14,
MAP3K20, MAP3K3, MAP3K5, MAP3K7, MAP3K9, MAP4K4, MAP4K5, MAP7, MAP7D1, MAP7D3, MAPK11, MAPK1IP1L, MAPK6, MAPK8, MAPKAPK2, MAPKAPK3, MAPKAPK5, MAPRE1, MARCHF6, MARCHF7, MARCKS, MARK2, MARS1, MAST4, MAT2A

Set: imatinib homo sapiens gpl96 gds3045 chdir
Study: GDS3045
